CRCGN014_HEPG2_3H:G21
Homo sapiens, Harmonizome dataset Carcinogenome Chemical Perturbation Carcinogenicity Signatures

dioxane 40.8 um perturbation at 3 h in HEPG2 (Carcinogenome)

Set type: small molecule perturbation
Association: gene-small molecule perturbation associations by differential expression of gene following small molecule perturbation
Measurement: gene expression by L1000 assay

Increased expression (26):
- UBQLN2 (ubiquilin 2)
- PNKP (polynucleotide kinase 3'-phosphatase)
- E2F2 (E2F transcription factor 2)
- BACE2 (beta-secretase 2)
- INPP4B (inositol polyphosphate-4-phosphatase type II B)
- ADRB2 (adrenoceptor beta 2)
- CYCS (cytochrome c, somatic)
- P4HTM (prolyl 4-hydroxylase, transmembrane)
- NUDT9 (nudix hydrolase 9)
- SNAP25 (synaptosome associated protein 25)
- VAV3 (vav guanine nucleotide exchange factor 3)
- ABHD4 (abhydrolase domain containing 4, N-acyl phospholipase B)
- DYNLT3 (dynein light chain Tctex-type 3)
- VGLL4 (vestigial like family member 4)
- IKBKE (inhibitor of nuclear factor kappa B kinase subunit epsilon)
- PRKCH (protein kinase C eta)
- CSK (C-terminal Src kinase)
- KCNK1 (potassium two pore domain channel subfamily K member 1)
- CHEK2 (checkpoint kinase 2)
- MCUR1 (mitochondrial calcium uniporter regulator 1)
- TNIP1 (TNFAIP3 interacting protein 1)
- NDUFA3 (NADH:ubiquinone oxidoreductase subunit A3)
- KIF14 (kinesin family member 14)
- LYRM9 (LYR motif containing 9)
- MEST (mesoderm specific transcript)
- DDX10 (DEAD-box helicase 10)

Decreased expression (18):
IARS2, VAT1, NT5DC2, CCNB2, MRPS2, CHMP4B, CD320, NGRN, ZNF586, FGFR4, EIF5, HMOX1, HSPA8, AZGP1, OXA1L, EDEM1, ALKBH1, SNX11
